# AB-14-GQ48_0.01uM

Organism: Homo sapiens
Source: Harmonizome dataset NIBR DRUG-seq U2OS MoA Box Gene Expression Profiles
Set type: drug perturbation
Association: gene-drug perturbation associations by differential expression of gene following drug perturbation
Measurement: gene expression by RNA-seq

Dose=0.01uM, Nitroarginine, Nitric Oxide Synthase Inhibitors targeting NOS3 (Novartis, 440005)

Increased expression (13):
- RPS16 (ribosomal protein S16)
- FAU (FAU ubiquitin like and ribosomal protein S30 fusion)
- LGALS1 (galectin 1)
- RPL37A (ribosomal protein L37a)
- RPLP1 (ribosomal protein lateral stalk subunit P1)
- RPL18A (ribosomal protein L18a)
- NDUFA11 (NADH:ubiquinone oxidoreductase subunit A11)
- RPS21 (ribosomal protein S21)
- C19orf33 (chromosome 19 open reading frame 33)
- RPS12 (ribosomal protein S12)
- RPS29 (ribosomal protein S29)
- AKR1B1 (aldo-keto reductase family 1 member B)
- RPL27 (ribosomal protein L27)

Decreased expression (5):
- TLN1 (talin 1)
- PPP1CA (protein phosphatase 1 catalytic subunit alpha)
- PLK1 (polo like kinase 1)
- MAFK (MAF bZIP transcription factor K)
- LETMD1 (LETM1 domain containing 1)

Link: https://pubchem.ncbi.nlm.nih.gov/compound/440005
